LJP006 MCF10A 3H-canertinib-10
Homo sapiens, Enrichr library LINCS L1000 Chem Pert

Set type: genes differentially expressed after treatment with a drug or compound
Resource: https://clue.io/

Up-regulated or higher (51):
- IFRD2 (interferon related developmental regulator 2)
- IGFBP1 (insulin like growth factor binding protein 1)
- KHDRBS3 (KH RNA binding domain containing, signal transduction associated 3)
- PODXL (podocalyxin like)
- PYCARD (PYD and CARD domain containing)
- DNAJB4 (DnaJ heat shock protein family (Hsp40) member B4)
- MDK (midkine)
- DNAJB1 (DnaJ heat shock protein family (Hsp40) member B1)
- PAK1 (p21 (RAC1) activated kinase 1)
- ACSL3 (acyl-CoA synthetase long chain family member 3)
- CNR1 (cannabinoid receptor 1)
- DMD (dystrophin)
- CDC42EP3 (CDC42 effector protein 3)
- CDH2 (cadherin 2)
- FABP1 (fatty acid binding protein 1)
- MFAP5 (microfibril associated protein 5)
- C6orf62 (chromosome 6 open reading frame 62)
- GAS6 (growth arrest specific 6)
- HERPUD1 (homocysteine inducible ER protein with ubiquitin like domain 1)
- TCFL5 (transcription factor like 5)
- MYH10 (myosin heavy chain 10)
- SDC2 (syndecan 2)
- ALDOB (aldolase, fructose-bisphosphate B)
- THY1 (Thy-1 cell surface antigen)
- HEPH (hephaestin)
- PEG3 (paternally expressed 3)
- SULF1 (sulfatase 1)
- INSIG1 (insulin induced gene 1)
- PIPOX (pipecolic acid and sarcosine oxidase)
- ROBO1 (roundabout guidance receptor 1)
- JAM2 (junctional adhesion molecule 2)
- GPRC5B (G protein-coupled receptor class C group 5 member B)
- CTH (cystathionine gamma-lyase)
- DACT1 (dishevelled binding antagonist of beta catenin 1)
- BAG3 (BAG cochaperone 3)
- MMP3 (matrix metallopeptidase 3)
- BST2 (bone marrow stromal cell antigen 2)
- CSRP2 (cysteine and glycine rich protein 2)
- RPS11 (ribosomal protein S11)
- ADGRL2 (adhesion G protein-coupled receptor L2)
- PDZD2 (PDZ domain containing 2)
- AKAP12 (A-kinase anchoring protein 12)
- RBP1 (retinol binding protein 1)
- COL5A1 (collagen type V alpha 1 chain)
- EDNRA (endothelin receptor type A)
- NREP (neuronal regeneration related protein)
- CTSV (cathepsin V)
- CDH11 (cadherin 11)
- PXDN (peroxidasin)
- BGN (biglycan)
- STAR (steroidogenic acute regulatory protein)

Down-regulated or lower (46):
- ALDH1A3 (aldehyde dehydrogenase 1 family member A3)
- LGALS3BP (galectin 3 binding protein)
- HOXB2 (homeobox B2)
- GDF15 (growth differentiation factor 15)
- GNAS (GNAS complex locus)
- ELF3 (E74 like ETS transcription factor 3)
- MYC (MYC proto-oncogene, bHLH transcription factor)
- PXN (paxillin)
- CLDN4 (claudin 4)
- AQP3 (aquaporin 3 (Gill blood group))
- DCLK1 (doublecortin like kinase 1)
- HOPX (HOP homeobox)
- DUSP6 (dual specificity phosphatase 6)
- CD24 (CD24 molecule)
- FABP7 (fatty acid binding protein 7)
- NKX2-2 (NK2 homeobox 2)
- HOXA5 (homeobox A5)
- NIBAN1 (niban apoptosis regulator 1)
- DUSP4 (dual specificity phosphatase 4)
- EGR2 (early growth response 2)
- PHLDA1 (pleckstrin homology like domain family A member 1)
- LAPTM4B (lysosomal protein transmembrane 4 beta)
- DDIT4 (DNA damage inducible transcript 4)
- SHTN1 (shootin 1)
- TFPI2 (tissue factor pathway inhibitor 2)
- EPHA2 (EPH receptor A2)
- TIPARP (TCDD inducible poly(ADP-ribose) polymerase)
- TGFBI (transforming growth factor beta induced)
- FOSL1 (FOS like 1, AP-1 transcription factor subunit)
- CRISP3 (cysteine rich secretory protein 3)
- TACSTD2 (tumor associated calcium signal transducer 2)
- ARID4B (AT-rich interaction domain 4B)
- MUC4 (mucin 4, cell surface associated)
- APOD (apolipoprotein D)
- SPAG4 (sperm associated antigen 4)
- IER3 (immediate early response 3)
- FXYD3 (FXYD domain containing ion transport regulator 3)
- RIPK4 (receptor interacting serine/threonine kinase 4)
- PHLDA2 (pleckstrin homology like domain family A member 2)
- DUSP5 (dual specificity phosphatase 5)
- SFTPB (surfactant protein B)
- HES1 (hes family bHLH transcription factor 1)
- EGR1 (early growth response 1)
- AREG (amphiregulin)
- GEM (GTP binding protein overexpressed in skeletal muscle)
- CEACAM6 (CEA cell adhesion molecule 6)
